Etazolate
Homo sapiens, Enrichr library LINCS L1000 Chem Pert Consensus Sigs

Set type: genes differentially expressed after treatment with a drug or compound
Resource: https://maayanlab.cloud/sigcom-lincs/#/Download

Up-regulated or higher (247):
ROBO1, TFPI2, SPARC, SLC4A4, CDH2, PLK1, CHL1, CD40, IL2RB, MAGEA3, FGL2, CBX5, MCM5, SPIN1, TUBB4B, HSPA8, GBP1, MEIS1, HMGCS2, PPFIBP2, TOX, CST1, PUM3, BAD, PCDH9,
FOLR1, C5, UBQLN2, IRF1, FAM3C, TRIB2, RAP2A, SCO2, CCP110, RTN3, DPYD, A2M, NSG1, PFN2, CX3CL1, IARS2, CHEK2, AQP1, PNMA2, FGL1, SCGB2A1, TSPAN8, MYH10, CP, HMGA1,
ELMO1, PLPP3, RAD1, ASPM, GNE, PPIC, CCNI, ADA2, MELK, LSM8, ENC1, HOXA10, NFASC, TAGLN, RUFY3, C1QA, FBLN5, PURA, NPY, CWH43, ARNT2, PLAAT4, ZDHHC4, PAEP, CCL19,
CETN3, GNG4, AMIGO2, HES1, F3, TFR2, VTCN1, MAL, PIP4K2B, ZCCHC24, HLA-DPA1, TIMM9, OXTR, DCXR, GGH, HLA-DMB, BASP1, PLCL1, WEE1, METTL18, KRAS, SAMSN1, TMEM176A, ID4, PIK3R3,
CXCL10, EPHA3, GPX3, CCNC, AKT3, MEIS2, HAS2, TARBP1, IGFBP5, ALDH2, RECK, IFRD2, LGALS3BP, PSIP1, MAZ, POU2AF1, PCOLCE, ZNF22, VTI1B, RNASE6, RGS4, TRMT5, GJA1, TMEM14B, MARCKS,
SMIM8, HNMT, DEFB1, LCP1, SEMA5A, GNAS, RELN, MPZL2, TUBB3, ID1, CLDN10, WFDC2, KIF14, ZIC1, KLK10, HSPA2, MAGEA6, GATM, ANP32E, MET, SLC38A10, SLC39A4, CD79A, IDO1, CD3D,
ST6GALNAC2, PTTG1, ZWINT, TSPAN12, FERMT2, RNF167, COL1A2, IMPDH2, CXCL9, LSM2, PMEL, KLK11, CHST2, CDHR1, SIRT3, CCL4, HSD11B1, TMEM176B, LEPR, PCP4, GNG11, ADCY1, DIPK1A, SNAP25, SLPI,
SCN3A, EXTL2, NR2F1, PGAM1, CD200, LYPD1, LMNB1, ACTA2, PFKP, EPHB2, CDC42EP3, STUB1, PKM, STMN2, ADK, INHBB, EIF5A, KRT23, SMARCD3, MUC16, CCN1, WNT5A, PCK1, HLTF, WDR7,
RBFOX2, ID3, CFH, TNFRSF11B, GALNT10, G0S2, COL6A3, SST, RHOBTB3, SLC7A5, KRT7, TPBG, PODXL, HMGCS1, TOP2A, SUCLG2, SKP2, KRT8, TOMM20, IPO7, KLF10, ALCAM, CAPN1, RFK, HLA-DPB1,
KLK8, MRPS16, NUCKS1, DCT, ADM, PRKCA, NEK7, ADCY7, LUM, CXCL11, ABCA8, POLR2F, CDC20, POLR2L, SLC2A10, TTC3, MRPS2, ARL4D, PDGFRA, KIFAP3, NID2, NNMT

Down-regulated or lower (246):
GPRC5A SLC17A5 TENT5A TGFBR2 TPD52 DCLK1 AREG FHL1 OSR2 SELENOP TUBA1A ANXA2 REPS2 MAF NPTX2 STAM HPCAL1 KRT13 JMJD1C CXCL1 CPB1 MX1 RNF103 MYO1E TPD52L1
MAN1A1 PLA2G4C CCL20 RELB SLC6A8 PPM1H DST VPS35 TRAPPC3 PYCARD MBOAT7 IPO13 GNA15 MMP1 CHRDL1 CARD10 MPO TRH ANXA4 GNAI1 CEACAM6 MYO5C ABCC5 KDM5D MCUB
MYLK SPINK4 AKR1C3 ISG20 SPP1 KCNS3 CYP1B1 SPON2 LHFPL2 ATF3 KBTBD11 DIXDC1 USP36 AKAP17A RSRC2 SLC12A2 CLDN1 S100A7 PTPRE S100A8 CERS2 FAR2 SERTAD2 PAK1 ERVMER34-1
TFF1 TGFBR3 UVRAG CHD1 SFRP4 GASK1B GPX2 LITAF POSTN AMDHD2 EIF1AY GALNT7 ADGRE2 MMP3 DYNC1LI1 RABEP2 ADGRG6 NAT1 LGALS4 STIMATE HSPA4L GATA6 S100P IL6R PERP
CPA3 NTS TCN1 OAZ3 NFATC4 FGFR3 AGPAT5 CXCL5 THBD RPS4Y1 EPCAM RFX5 SLC25A6 QDPR MEF2C TAF1D TSPAN13 KRT20 CXCL2 NUDT9 MAGEB2 KCTD3 JAG1 AKR1C1 REG1A
YBX3 CITED1 PTHLH ITGA6 COL15A1 NFE2L1 STK38L SLCO3A1 PSME4 HECA ZNF652 SNCA SVIL MGP RNF128 RNF125 MAP7 SSBP2 ELN MFAP2 PFKFB3 TNNI1 DNALI1 FGF13 METRN
ELANE FAM117A MYO1B CYTL1 EDEM1 RAB9A STK10 TBC1D9 DDX3Y PNMA8A RAB11FIP1 PDPN MYBPC1 PLIN3 FABP4 PLAC8 ATP2B1 DAXX SPRR3 SLC30A1 COL4A5 LPL COL2A1 IL6ST FGFR4
SLC75A1 DDX42 AZU1 AHNAK SAT1 CARMIL1 MICA ARPP19 AHDC1 CCDC86 CXCL3 PRTN3 RETREG1 GPM6B STX3 TKTL1 RBPMS CDS1 CASP2 SOWAHC RBBP7 MAMLD1 VAMP8 ASPN SEMA6A
NECAP1 SLC2A5 REG1B TRIM14 SLC38A1 AXL TACC2 TBC1D1 ACOT9 EEF1A2 MTCL1 CDKN1C ITGA7 MCL1 CAVIN1 GNL2 PSMA6 GUCY1A1 NOTCH1 OSER1 ABCC1 SIK1 MT1M TBX3 SESN1
OLFML2B TPM3 SYNM CFD TLR2 PCSK5 CXCL8 MMP10 STAP2 LAPTM4A LYZ TUBB6 HERC5 ADGRE5 F2RL1 S100A9 PROCR CD99 ZNF165 SNRK CASP8
